Gene set: sulfamethoxypyridazine-2550
Species: Homo sapiens
Database: Harmonizome dataset CMAP Signatures of Differentially Expressed Genes for Small Molecules
Set type: small molecule perturbation
Association: gene-small molecule associations by differential expression of gene following small molecule perturbation
Measurement: gene expression by microarray

Increased expression (100):
- ACRV1 (acrosomal vesicle protein 1)
- ANGPTL2 (angiopoietin like 2)
- ANK3 (ankyrin 3)
- AP1M2 (adaptor related protein complex 1 subunit mu 2)
- BBS9 (Bardet-Biedl syndrome 9)
- BCAS4 (breast carcinoma amplified sequence 4)
- BCL2 (BCL2 apoptosis regulator)
- BCL2L10 (BCL2 like 10)
- BDKRB1 (bradykinin receptor B1)
- BTD (biotinidase)
- CA3 (carbonic anhydrase 3)
- CAND2 (cullin associated and neddylation dissociated 2 (putative))
- CAPN9 (calpain 9)
- CD160 (CD160 molecule)
- CDH11 (cadherin 11)
- CDH2 (cadherin 2)
- CHI3L1 (chitinase 3 like 1)
- CHRNB2 (cholinergic receptor nicotinic beta 2 subunit)
- COL6A3 (collagen type VI alpha 3 chain)
- CRABP2 (cellular retinoic acid binding protein 2)
- CRTC1 (CREB regulated transcription coactivator 1)
- CTNND1 (catenin delta 1)
- CTNND2 (catenin delta 2)
- CYTH1 (cytohesin 1)
- DCN (decorin)
- DDR1-DT (DDR1 divergent transcript)
- DRD2 (dopamine receptor D2)
- EDRF1 (erythroid differentiation regulatory factor 1)
- EGR4 (early growth response 4)
- ELF3 (E74 like ETS transcription factor 3)
- EPYC (epiphycan)
- F7 (coagulation factor VII)
- FCAR (Fc alpha receptor)
- FLRT1 (fibronectin leucine rich transmembrane protein 1)
- FUS (FUS DNA/RNA binding protein)
- FYB1 (FYN binding protein 1)
- GNAO1 (G protein subunit alpha o1)
- GP2 (glycoprotein 2)
- GPC1 (glypican 1)
- GPR132 (G protein-coupled receptor 132)
- GPR135 (G protein-coupled receptor 135)
- GRHL2 (grainyhead like transcription factor 2)
- HTR1E (5-hydroxytryptamine receptor 1E)
- HTR7P1 (5-hydroxytryptamine receptor 7 pseudogene 1)
- IFT70A (intraflagellar transport 70A)
- IGFBP5 (insulin like growth factor binding protein 5)
- ITGB3 (integrin subunit beta 3)
- KCTD17 (potassium channel tetramerization domain containing 17)
- KDM8 (lysine demethylase 8 (putative))
- KIR3DX1 (killer cell immunoglobulin like receptor, three Ig domains X1 (pseudogene))
- KLHL18 (kelch like family member 18)
- KLK10 (kallikrein related peptidase 10)
- KLK13 (kallikrein related peptidase 13)
- LILRA6 (leukocyte immunoglobulin like receptor A6)
- LMF1 (lipase maturation factor 1)
- LOC100131510
- MAPK8 (mitogen-activated protein kinase 8)
- MLH3 (mutL homolog 3)
- MTAP (methylthioadenosine phosphorylase)
- MYCN (MYCN proto-oncogene, bHLH transcription factor)
- NFE2L3 (NFE2 like bZIP transcription factor 3)
- NPEPL1 (aminopeptidase like 1)
- NPHS1 (NPHS1 adhesion molecule, nephrin)
- OR2H2 (olfactory receptor family 2 subfamily H member 2)
- PHKG1 (phosphorylase kinase catalytic subunit gamma 1)
- PKP4 (plakophilin 4)
- PLAC1 (placenta associated 1)
- PLSCR3 (phospholipid scramblase 3)
- PPP5C (protein phosphatase 5 catalytic subunit)
- PRKAA2 (protein kinase AMP-activated catalytic subunit alpha 2)
- PTPRN2 (protein tyrosine phosphatase receptor type N2)
- RAB27B (RAB27B, member RAS oncogene family)
- RANBP17 (RAN binding protein 17)
- RAP2B (RAP2B, member of RAS oncogene family)
- RIMS2 (regulating synaptic membrane exocytosis 2)
- RPL13 (ribosomal protein L13)
- RTEL1 (regulator of telomere elongation helicase 1)
- SCRG1 (stimulator of chondrogenesis 1)
- SEC61A2 (SEC61 translocon subunit alpha 2)
- SFRP4 (secreted frizzled related protein 4)
- SHC3 (SHC adaptor protein 3)
- SLAMF7 (SLAM family member 7)
- SLC34A2 (solute carrier family 34 member 2)
- SMAD5 (SMAD family member 5)
- SMURF1 (SMAD specific E3 ubiquitin protein ligase 1)
- SPRED2 (sprouty related EVH1 domain containing 2)
- SPTA1 (spectrin alpha, erythrocytic 1)
- SRPK2 (SRSF protein kinase 2)
- ST14 (ST14 transmembrane serine protease matriptase)
- ST3GAL4 (ST3 beta-galactoside alpha-2,3-sialyltransferase 4)
- SYNDIG1 (synapse differentiation inducing 1)
- SYNM (synemin)
- TCP11 (t-complex 11)
- TMSB15A (thymosin beta 15A)
- TP53I11 (tumor protein p53 inducible protein 11)
- TSPAN2 (tetraspanin 2)
- TXNRD2 (thioredoxin reductase 2)
- USP6NL (USP6 N-terminal like)
- VPS33A (VPS33A core subunit of CORVET and HOPS complexes)
- ZFP2 (ZFP2 zinc finger protein)

Decreased expression (98):
- ADGRE2 (adhesion G protein-coupled receptor E2)
- AP1AR (adaptor related protein complex 1 associated regulatory protein)
- ARAP3 (ArfGAP with RhoGAP domain, ankyrin repeat and PH domain 3)
- ARMC6 (armadillo repeat containing 6)
- ARMC7 (armadillo repeat containing 7)
- ASB13 (ankyrin repeat and SOCS box containing 13)
- ASCC1 (activating signal cointegrator 1 complex subunit 1)
- ASTE1 (asteroid structure-specific endonuclease 1)
- C1orf159 (chromosome 1 open reading frame 159)
- CA5BP1 (carbonic anhydrase 5B pseudogene 1)
- CD3D (CD3 delta subunit of T-cell receptor complex)
- CD9 (CD9 molecule)
- CDK20 (cyclin dependent kinase 20)
- CDK3 (cyclin dependent kinase 3)
- CDR2L (cerebellar degeneration related protein 2 like)
- CELP (carboxyl ester lipase pseudogene)
- CFP (complement factor properdin)
- CHML (CHM like Rab escort protein)
- CHRNA5 (cholinergic receptor nicotinic alpha 5 subunit)
- CRNKL1 (crooked neck pre-mRNA splicing factor 1)
- CSRNP2 (cysteine and serine rich nuclear protein 2)
- DGAT1 (diacylglycerol O-acyltransferase 1)
- ELOA2 (elongin A2)
- EMSY (EMSY transcriptional repressor, BRCA2 interacting)
- EPHX1 (epoxide hydrolase 1)
- ERN2 (endoplasmic reticulum to nucleus signaling 2)
- EXD3 (exonuclease 3'-5' domain containing 3)
- FGF23 (fibroblast growth factor 23)
- FJX1 (four-jointed box kinase 1)
- GALNT12 (polypeptide N-acetylgalactosaminyltransferase 12)
- GGTLC1 (gamma-glutamyltransferase light chain 1)
- GPR3 (G protein-coupled receptor 3)
- GRPR (gastrin releasing peptide receptor)
- H1-6 (H1.6 linker histone, cluster member)
- HAMP (hepcidin antimicrobial peptide)
- IFT81 (intraflagellar transport 81)
- JADE3 (jade family PHD finger 3)
- KDM5C (lysine demethylase 5C)
- KIAA0753 (KIAA0753)
- LAIR2 (leukocyte associated immunoglobulin like receptor 2)
- LIME1 (Lck interacting transmembrane adaptor 1)
- LINC00339 (long independently transcribed non-coding RNA 339)
- LNPEP (leucyl and cystinyl aminopeptidase)
- LRFN4 (leucine rich repeat and fibronectin type III domain containing 4)
- LTBP3 (latent transforming growth factor beta binding protein 3)
- LY6D (lymphocyte antigen 6 family member D)
- MANSC1 (MANSC domain containing 1)
- MAPK12 (mitogen-activated protein kinase 12)
- ME3 (malic enzyme 3)
- MINAR1 (membrane integral NOTCH2 associated receptor 1)
- MINDY3 (MINDY lysine 48 deubiquitinase 3)
- MRNIP (MRN complex interacting protein)
- MRPL44 (mitochondrial ribosomal protein L44)
- MXD3 (MAX dimerization protein 3)
- MYBL1 (MYB proto-oncogene like 1)
- NPFFR1 (neuropeptide FF receptor 1)
- NPM3 (nucleophosmin/nucleoplasmin 3)
- OCEL1 (occludin/ELL domain containing 1)
- PAFAH1B2 (platelet activating factor acetylhydrolase 1b catalytic subunit 2)
- PCNX4 (pecanex 4)
- PDGFD (platelet derived growth factor D)
- PELP1 (proline, glutamate and leucine rich protein 1)
- PIGL (phosphatidylinositol glycan anchor biosynthesis class L)
- PITX2 (paired like homeodomain 2)
- PKIG (cAMP-dependent protein kinase inhibitor gamma)
- PLS1 (plastin 1)
- PNMA1 (PNMA family member 1)
- PPDPF (pancreatic progenitor cell differentiation and proliferation factor)
- PPM1H (protein phosphatase, Mg2+/Mn2+ dependent 1H)
- PRSS53 (serine protease 53)
- PTGIR (prostaglandin I2 receptor)
- PWAR5 (Prader Willi/Angelman region RNA 5)
- RAB3IL1 (RAB3A interacting protein like 1)
- RHOBTB1 (Rho related BTB domain containing 1)
- SCRN3 (secernin 3)
- SLC15A3 (solute carrier family 15 member 3)
- SLC38A6 (solute carrier family 38 member 6)
- SLC44A1 (solute carrier family 44 member 1)
- SMUG1 (single-strand-selective monofunctional uracil-DNA glycosylase 1)
- SNHG20 (small nucleolar RNA host gene 20)
- TCTA (T cell leukemia translocation altered)
- TFAP4 (transcription factor AP-4)
- TGFBRAP1 (transforming growth factor beta receptor associated protein 1)
- TMEM242 (transmembrane protein 242)
- TNRC6B (trinucleotide repeat containing adaptor 6B)
- TRIM5 (tripartite motif containing 5)
- TSPYL2 (TSPY like 2)
- UNKL (unk like zinc finger)
- UPB1 (beta-ureidopropionase 1)
- ZBTB39 (zinc finger and BTB domain containing 39)
- ZCWPW1 (zinc finger CW-type and PWWP domain containing 1)
- ZHX2 (zinc fingers and homeoboxes 2)
- ZNF324 (zinc finger protein 324)
- ZNF354A (zinc finger protein 354A)
- ZNF675 (zinc finger protein 675)
- ZNF696 (zinc finger protein 696)
- ZNF74 (zinc finger protein 74)
- ZNHIT2 (zinc finger HIT-type containing 2)
